Screen: Increased drug resistance in BC-3, Lenalidomide 5.0 µM
Species: Homo sapiens
Database: BioGRID ORCS
Description: Phenotypic readout: cell proliferation|The authors performed positive selection screens to identify Cereblon modulating agent (CM) effectors, genes whose inactivation confers resistance to LEN, POM, or CC-122 in PEL cells.
Cells: BC-3 (Primary Effusion Lymphoma Cell Line)
Setup: Drug Exposure, 13 Days, Lenalidomide 5.0 µM
Phenotype: response to chemicals
Library: Brunello (human) (CRISPRn, knockout, Cas9)
Format: Pool, positive selection
Genes scored: 19023
Analysis: MaGeCK
Hit criterion: Score.3 (FDR) < 0.05
Study: Patil A (2019), PMID 31300418

Hits (17):
- CUL4B (cullin 4B): MaGeCK Score 4.36e-15
- UBE2G1 (ubiquitin conjugating enzyme E2 G1): MaGeCK Score 2.13e-14
- GLMN (glomulin): MaGeCK Score 2.62e-13
- SENP8 (SUMO peptidase family member, NEDD8 specific): MaGeCK Score 6.05e-13
- ILF2 (interleukin enhancer binding factor 2): MaGeCK Score 1.78e-10
- ILF3 (interleukin enhancer binding factor 3): MaGeCK Score 6.54e-10
- YPEL5 (yippee like 5): MaGeCK Score 1.83e-09
- PTEN (phosphatase and tensin homolog): MaGeCK Score 3.02e-08
- WDR26 (WD repeat domain 26): MaGeCK Score 3.57e-08
- MAEA (macrophage erythroblast attacher, E3 ubiquitin ligase): MaGeCK Score 6.6e-07
- FOXO1 (forkhead box O1): MaGeCK Score 6.85e-07
- LUC7L2 (LUC7 like 2, pre-mRNA splicing factor): MaGeCK Score 3.37e-06
- BAZ2B (bromodomain adjacent to zinc finger domain 2B): MaGeCK Score 3.67e-06
- KRTAP4-5 (keratin associated protein 4-5): MaGeCK Score 4.15e-06
- G3BP1 (G3BP stress granule assembly factor 1): MaGeCK Score 5.06e-06
- OTUB1 (OTU deubiquitinase, ubiquitin aldehyde binding 1): MaGeCK Score 1.01e-05
- TIPARP (TCDD inducible poly(ADP-ribose) polymerase): MaGeCK Score 1.07e-05
